Organism: Homo sapiens
Source: Enrichr library LINCS L1000 Chem Pert Consensus Sigs
Set type: genes differentially expressed after treatment with a drug or compound
Resource: https://maayanlab.cloud/sigcom-lincs/#/Download

Up-regulated or higher (247):
AADAC, ABCA8, ABCC3, ABCC4, ABHD2, ABHD4, ACTA1, ACTC1, ADAM12, ADAMTS5, ADGRG2, ADH5, ADIRF, AHNAK2, AKAP12, AKR1B1, AKR1B10, AKR1C1, AKR1C2, AKR1C3, ALAS1, ALDH1A3, ALDH3A1, ANGPTL2, ANXA6,
AOX1, APOD, APOL2, AQP3, ATF5, ATP2A2, AXL, BCAT1, BEX1, BIN1, C1S, C7, CA12, CARM1, CAST, CAV1, CBR3, CCDC86, CCNA1, CCND1, CCND3, CDC20, CDC25A, CDH2, CES1,
CFH, CHRDL1, CKAP4, CKM, CLU, COL6A1, COL6A2, CRIP1, CRYAB, CSRP2, CSRP3, CST1, CTSG, CTSL, CXCL12, CYP4F3, CYTL1, DDX3Y, DES, DKK1, DLG5, DLK1, DNAJA1, DNAJB4, DNAJB6,
DPYSL2, DTL, EDN3, EEF1A2, EIF1AY, EMP3, ENO3, EPHX1, ESYT1, ETV1, ETV5, FAH, FAM13B, FASTKD5, FGFR1, FHL1, FKBP11, FLNA, FLNC, FSCN1, FYCO1, FZD2, FZD7, G6PD, GBE1,
GCLM, GCNT3, GNAI1, GOLM1, GTPBP8, HERC5, HMOX1, HOXC6, HSPA1A, HSPA6, HSPA8, HSPB8, HSPH1, IFI44, IFI44L, IFI6, IGF2BP3, IGFBP6, IL1R1, ISG15, ISLR, ITIH5, JADE1, JPT1, KANK2,
KDM5D, KEAP1, KLHL21, KLHL41, LAMC1, LHFPL6, LPAR1, LY6E, LYPD3, MAFB, MAFG, MAGEA3, MALL, MAOB, MED1, MEF2C, MEST, MGLL, MICAL1, MICB, MKNK2, MLLT11, MLPH, MMP1, MMP3,
MRC2, MT1X, MUC5B, MX1, MX2, MYBPC1, MYH2, MYL1, MYL2, MYOT, NACC2, NEFH, NF2, NFATC3, NFE2L1, NID1, NKX3-1, NPR2, NQO1, NQO2, NRN1, NXF1, OAS1, OAS3, ORC6,
PCOLCE2, PCSK5, PEG3, PFAS, PGD, PIR, PLA2G2A, PLXNA1, POPDC3, PRAME, PRDX1, PRG2, RAD9A, RBM26, RBPJ, RELN, RPS4Y1, SACS, SAFB2, SAR1A, SCD, SCGB1D2, SCGB2A1, SCGB2A2, SERPINE2,
SFN, SFRP1, SHCBP1, SIDT2, SLC20A1, SLC30A1, SLC36A1, SLC47A1, SMPX, SRPX, SRRT, STAR, SYNM, TBX3, TCN1, TENT5A, THBS4, TIMP4, TMSB15A, TNNC1, TNNC2, TNNI1, TPM3, TRAM2, TRIM16,
TRIM38, TSLIG3A, TSPAN4, TSPAN7, TTN, TUBA4A, TUBB2A, TXN, UBA1, UCHL1, UGDH, UGT2B4, VAMP1, VCL, VCP, WNT5A, ZC3HAV1, ZCCHC24, ZEB1, ZMYND8, ZNF106, ZNF423

Down-regulated or lower (246):
SOD2, DDIT4, TXNIP, RAB20, PEX11A, LMO3, TMEM231, SH3GLB2, POSTN, MPZL2, ACP5, EHF, CXCL2, GUCY1A1, DAZAP2, HOXB6, CDH1, NRGN, AGT, UBE2N, SLC1A4, GBP1, TBX2, TRAF5, NFKBIA,
EPCAM, RAPGEF5, FILIP1L, ITM2C, ACSM3, CTSB, LAPTM5, SPON1, RGS10, SOCS2, TPD52L1, UBL3, CXCL3, MAP7, PKP2, GNA15, CHN1, ARHGDIB, TACSTD2, NDUFA5, DNASE2, DSP, DCK, RGS2, KLF9,
TPD52, ESRP1, DEPP1, LTF, PRSS23, TRAPPC6A, GLUL, RUBCNL, ETS2, ALCAM, FOXF1, RAB25, EPHA4, CHI3L1, EFNA1, CLEC5A, CD69, VTCN1, CREG1, ADAMDEC1, CTSH, LYZ, TRPS1, SPINT2, FGFR2,
FBP1, TRMT11, ST6GALNAC5, SH3YL1, IKZF1, CFLAR, CD9, MYO1D, OLFM4, CX3CL1, CA2, TMEM176B, VCAM1, PTP4A1, REG1A, HES1, ADGRG6, ELF3, S100A8, CLDN4, MMP9, BHLHE40, CXCL14, EFEMP1, ANXA3,
PHYH, ICAM1, MAP3K5, KRAS, RPS5, SIRT3, E2F2, EGR1, TFRC, ARHGAP5, LUM, SORL1, JUNB, CLMN, SINHCAF, SOX9, ALDH2, HMGCS2, SPOCK2, PLA2G7, NIPSNAP2, ASPN, FZD6, SPINT1, STK38L,
GCA, ILF2, F3, RAD21, PKIG, LCN2, CALB1, NARS2, MYB, SAMSN1, CRYL1, SLC27A6, GCH1, SGPP1, THBS1, CLDN7, TMEM176A, LGALS4, MARCKSL1, AKT3, GNAS, SRP9, RGCC, EPHA3, PAWR,
E2F5, APOLD1, ASCL1, PLAU, CLDN3, EREG, GHR, SULF1, BCL11B, GLO1, SPAG4, GEMIN2, ATP5F1C, PLPP2, IKBKE, FAM107A, IRF6, INHBA, MMP12, GATA6, VAV3, GUCY1B1, RNF128, WFDC2, GALNT3,
ITFG1, TNFSF4, PER1, COL11A1, KRT19, EIF3H, BSPRY, TSC22D1, LXN, PIK3R1, UGT2B28, PHLDA1, TMEM158, CALR, SCP2, DACH1, FOSL2, CLDN8, GFAP, MYO6, ENTPD1, TNFAIP3, EPB41L4B, EDN1, TASP1,
PRSS8, ATF3, MCTP1, JCHAIN, TOX3, APOE, LRRN3, PTPRD, DNAAF2, RGS5, NEBL, SHTN1, CEBPD, ACKR3, CHST2, AREG, CDH3, THAP11, BBOX1, AP1M2, PCP4, ZFAND1, BEX4, NPC2, NFIL3,
NFKBIE, RAD51C, KYAT3, CCNB1IP1, JUN, MRTFB, VAMP8, ICA1, PPP1CB, RHOB, MOCOS, GATM, SUB1, ARHGAP15, RGS1, CDS1, CCL20, GPR183, EVI2A, ANKRD28, CYP46A1

Gene list: 4-AMINOPHENOL
